Organism: Homo sapiens
Source: Enrichr library Gene Perturbations from GEO
Set type: genes differentially expressed after knockdown, knockout, mutation or overexpression of the named gene
Resource: http://www.ncbi.nlm.nih.gov/geo/

Up-regulated or higher (321):
ACKR4, ACTC1, ADAMTS5, ADD3, ADGRD1, ADH5, ADI1, ADM, AK3, AKR1B1, AKR1C1, AKR1C2, AKR1C3, AMIGO2, ANGPTL2, ANTXR2, ANXA1, ANXA4, ANXA5, AOX1, AP2M1, ARL4C, ARL6IP5, ARPC1A, ARRDC3,
ATP13A3, ATP1B3, ATP2B4, ATP5MG, ATP5MK, ATP5PF, ATP6V0E1, ATP6V1B2, ATP6V1E1, BDKRB2, BEX4, C1S, CALD1, CAMK2N1, CAV1, CAV2, CCN3, CCN5, CCND1, CCNG1, CD248, CD55, CD59, CD63, CD81,
CDIPT, CDKN1A, CEBPB, CFL2, CLDN11, CLEC2B, CLGN, COLEC12, COMMD8, COX6C, COXFA4, CREG1, CRYAB, CTR9, CTSA, CTSB, CTSK, CTSL, CYB5R3, CYBRD1, CYP1B1, DCN, DDB1, DDX5, DENND10P1,
DKK1, DKK3, DPP4, DSEL, DSP, DYNC1I2, DYNLL1, DYNLT3, ECM1, EFEMP2, EFNB2, EIF3A, EMP3, EMX2, EMX2OS, ENPP2, EPAS1, EPDR1, EPS8, F3, FAM13B, FAT1, FBLN1, FBLN2, FBLN5,
FGF13, FGF7, FHL2, FMOD, FOLR3, FOXQ1, FRMD6, FST, FTH1, FTH1P5, FTL, GABARAPL3, GABBR2, GALNT15, GAS6, GASK1B, GBE1, GJA1, GLIPR1, GLRX, GNG11, GNS, GPX1, GPX4, GREM1,
GREM2, GSTO1, GTF2IP1, H1-2, H2AC6, H2BC12, HACD3, HEBP1, HEG1, HEXB, HIGD1A, HMGN3, HMOX1, HOXC6, HSP90AA1, HSP90AB1, HSPA1A, HSPA8, HSPB1, HSPB7, HTRA1, ID1, ID2, IER5, IGFBP3,
IGFBP4, IGFBP5, IL13RA2, IRAG1, ISCU, ITM2B, JAM2, JUN, KLF4, KRTAP1-5, KTN1, LAMC1, LAMTOR1, LAPTM4A, LEPROT, LINC00968, LITAF, LOC645166, LPXN, LRRC32, LRRN4CL, MAFF, MALAT1, MAN1A1, MAP1LC3B,
MFSD1, MGARP, MGAT5, MGST1, MME, MMP1, MMP3, MPC2, MRPL33, MRPS6, MSMO1, MT-CO1, MT-CO2, MTCH1, MXRA7, MYL9, NACA4P, NAE1, NCOA4, NDRG1, NDUFAB1, NEAT1, NEDD8, NEXN, NOL12,
NPC2, NPTN, OAZ1, OS9, OSBPL8, OSR2, PABPC3, PALM2AKAP2, PAM, PCNA, PCYOX1, PEA15, PEBP1, PENK, PERP, PFDN5, PGRMC1, PIK3R1, PKD2, PKIG, PKM, PLPP1, PLPP3, PODXL, POLR2L,
PRDX1, PRELP, PRNP, PRPS1, PSAP, PSG1, PSG3, PSG4, PSG5, PSG6, PSG7, PSG9, PSMD2, PTX3, QPCT, QPRT, RAB11FIP2, RAB13, RAB31, RBPMS, RCAN2, RCN2, RHOQ, RNASEK, RND3,
RNF11, RPL26, RPS27L, RRAGC, RRAS2, RRM2B, RSPO3, RTN4, RYBP, S100A11, S100A4, SAT1, SCOC, SDCBP, SELENOP, SELENOW, SERINC1, SERPINB2, SERPINE2, SERTAD2, SFRP1, SFRP2, SGCE, SH3BGRL3, SH3BP4,
SKP1, SMURF2, SNX9, SOD1, SPON2, SRP14, SRPX, ST13, STAM, STC2, STEAP1, STMN2, STOM, SUMF1, SYNPO2, SYPL1, TAX1BP3, TCEAL4, TCEAL9, TFPI2, TGFBR3, THBS2, TIMP2, TIMP3, TMA7,
TMBIM1, TMEM123, TMEM158, TMEM47, TMEM98, TNFRSF11B, TRIM22, TUBA1A, TUBB4B, TWIST2, TXNRD1, UBC, VAMP3, VAT1, VOPP1, XG, YBX1, YPEL5, YWHAQ, YWHAZ, ZMAT3

Down-regulated or lower (278):
S100A16, MORF4L1, NUPR1, WARS1, CCN1, GAS5, PRDX4, MTHFD2, RPL11, POSTN, DCAF6, SLC38A2, RPSA, TMEM258, MAPK6, IFITM3, COL12A1, KRT10, SGCG, EEF1B2, SHMT2, BCAT1, ISG15, B4GALT1, FAP,
RPS7, SLC2A10, SEC11A, SLC1A1, CSNK2B, RPS15, MIR22HG, NEK7, XPOT, TXNDC5, PLOD2, GSTP1, CCDC80, MIF, NDUFS5, SELENOS, COL5A1, FIBIN, P3H1, PGAM1, ACTG1, LOXL2, FSTL1, COL4A1, IL6,
LTBP1, YIF1A, GPX7, P4HA2, RPS8, PDGFRA, BNIP3, NNMT, MAGED1, LIMA1, IARS1, CCN2, RPN2, TTC3, SNHG8, SEC61G, RPL29, TENT5A, MOXD1, FBN2, SLC7A5, TMEM45A, RPS21, COL6A3, CKAP4,
RPL14, GOLT1B, EPRS1, DDIT4, UAP1, MACIR, COL5A2, RAP1A, PGM1, GARS1, GLT8D2, COL1A1, COL1A2, HERPUD1, MYH9, FGF2, TNC, NDEL1, LINC01119, RPL34, CRABP2, CSRP1, MRC2, IER2, HSP90B1,
RTRAF, RPL9, PYCR1, ARPC2, PHGDH, RPS5, PSAT1, STX17-AS1, VIM, RPL13A, TGFB1I1, ZNF281, P4HB, LOC100507328, RPL3, NRN1, PNMA2, NME1-NME2, EEF1G, RACK1, CH25H, EIF4EBP1, ASS1, LTBP2, ENO1,
FAM162A, GPX8, COL15A1, MXRA5, RPS18, PLP2, RPL30, PDLIM1, ATF4, RPL10A, RPS3A, RPL24, PLS3, RGS4, MRPL3, HMGN2, HIF1A, SDC4, IER3, RPS6, SH3GLB1, AARS1, HLA-B, NREP, MT1E,
PTP4A2, TOMM7, SPARC, RPS4X, RABAC1, RPL12, SEC23A, CHSY1, PXDN, SERPINH1, AEBP1, C12orf57, PDIA6, DYNLT1, RCN3, IAH1, ALDH18A1, ADAM12, PFN2, PLOD1, RPL13, PDIA5, FERMT2, TMEM14B, COL3A1,
PGK1, CRNDE, KDELR2, PPT1, WNT5A, FHL1, ARLN, RPL4, FBL, ANP32B, IMPDH2, RPL17, GGCT, SPOCK1, SEPTIN11, P4HA1, PPIC, ATP5F1C, CTHRC1, RPS17, SERP1, RPL22L1, RPS2, TNFAIP8, PCOLCE,
SULF1, MFAP2, RPS16, RPL32, RPS23, TENM2, CHCHD2, SNRPG, OLFML3, RPL36A, PSMA6, SSR2, C1R, ITGA5, RPS9, PRDX6, IFITM2, LOX, FKBP11, RFLNB, CXCL12, H3P6, PCK2, HSPA5, PPIB,
RPL23A, GPI, BGN, ASNS, TSPO, ACTB, PTGS2, VEGFA, IFITM1, OXTR, ZFAS1, LRP11, SCRG1, LMAN1, KDELR3, CHN1, RPS29, HLA-A, SEC31A, EGR1, EIF2S2, EFEMP1, GDI2, RPL7A, COL4A2,
COL8A1, TGFBI, RPS3, LHX9, PSME1, IGFBP7, RPL18AP3, RPL8, RPL31, PSMA5, IRX3, FBN1, COL11A1, SEC13, OSTC, RPLP0, TPI1, RPLP0P6, LGALS1, TMEM263, GAPDH, HLA-C, TMSB10, PKD1P1, JTB,
CEMIP, LRRC15, MFAP4

Set: LMNA OE human GSE40404 sample 2715
Study: GSE40404
